LJP005 HS578T 24H-XMD16-144-3.33
Homo sapiens, Enrichr library LINCS L1000 Chem Pert

Set type: genes differentially expressed after treatment with a drug or compound
Resource: https://clue.io/

Up-regulated or higher (82):
- SERTAD2 (SERTA domain containing 2)
- NQO1 (NAD(P)H quinone dehydrogenase 1)
- H2BC9 (H2B clustered histone 9)
- KDM4B (lysine demethylase 4B)
- PDK3 (pyruvate dehydrogenase kinase 3)
- H1-2 (H1.2 linker histone, cluster member)
- MYO6 (myosin VI)
- GATA2 (GATA binding protein 2)
- H4C8 (H4 clustered histone 8)
- WDR19 (WD repeat domain 19)
- GOLGA8H (golgin A8 family member H)
- AKR1B10 (aldo-keto reductase family 1 member B10)
- FZD7 (frizzled class receptor 7)
- NFATC3 (nuclear factor of activated T cells 3)
- H2BC12 (H2B clustered histone 12)
- HMOX1 (heme oxygenase 1)
- YPEL5 (yippee like 5)
- SQSTM1 (sequestosome 1)
- CALM1 (calmodulin 1)
- RPS6KA1 (ribosomal protein S6 kinase A1)
- BRD2 (bromodomain containing 2)
- PRKAR2B (protein kinase cAMP-dependent type II regulatory subunit beta)
- RGS10 (regulator of G protein signaling 10)
- TMEM45A (transmembrane protein 45A)
- HEBP1 (heme binding protein 1)
- HDAC6 (histone deacetylase 6)
- H2BC6 (H2B clustered histone 6)
- H2BC8 (H2B clustered histone 8)
- CCNG2 (cyclin G2)
- CKS2 (CDC28 protein kinase regulatory subunit 2)
- TBC1D31 (TBC1 domain family member 31)
- NEU1 (neuraminidase 1)
- H2AC25 (H2A clustered histone 25)
- BTG1 (BTG anti-proliferation factor 1)
- HMG20B (high mobility group 20B)
- AGTPBP1 (ATP/GTP binding carboxypeptidase 1)
- NR4A2 (nuclear receptor subfamily 4 group A member 2)
- H2BC12L (H2B clustered histone 12 like)
- NDRG1 (N-myc downstream regulated 1)
- PNP (purine nucleoside phosphorylase)
- STXBP1 (syntaxin binding protein 1)
- ID1 (inhibitor of DNA binding 1)
- ZDHHC11 (zDHHC palmitoyltransferase 11)
- JAK1 (Janus kinase 1)
- RGS2 (regulator of G protein signaling 2)
- KDM3A (lysine demethylase 3A)
- CALML4 (calmodulin like 4)
- MMP3 (matrix metallopeptidase 3)
- ASMTL (acetylserotonin O-methyltransferase like)
- RAB31 (RAB31, member RAS oncogene family)
- HSPA1A (heat shock protein family A (Hsp70) member 1A)
- ID2 (inhibitor of DNA binding 2)
- PLBD1 (phospholipase B domain containing 1)
- UBE2S (ubiquitin conjugating enzyme E2 S)
- H2AC6 (H2A clustered histone 6)
- TRPS1 (transcriptional repressor GATA binding 1)
- NELL2 (neural EGFL like 2)
- KIF2C (kinesin family member 2C)
- RAB4A (RAB4A, member RAS oncogene family)
- STK26 (serine/threonine kinase 26)
- TMT1A (thiol methyltransferase 1A)
- SAT1 (spermidine/spermine N1-acetyltransferase 1)
- CD36 (CD36 molecule (CD36 blood group))
- PTGS1 (prostaglandin-endoperoxide synthase 1)
- CXCL1 (C-X-C motif chemokine ligand 1)
- CCNB2 (cyclin B2)
- RSRP1 (arginine and serine rich protein 1)
- H3C10 (H3 clustered histone 10)
- STC1 (stanniocalcin 1)
- HSPA4L (heat shock protein family A (Hsp70) member 4 like)
- PIK3R3 (phosphoinositide-3-kinase regulatory subunit 3)
- MAN2B1 (mannosidase alpha class 2B member 1)
- KLHL21 (kelch like family member 21)
- H2BC7 (H2B clustered histone 7)
- CCDC85B (coiled-coil domain containing 85B)
- DDX3Y (DEAD-box helicase 3 Y-linked)
- KDM5B (lysine demethylase 5B)
- AKAP13 (A-kinase anchoring protein 13)
- CDKN1A (cyclin dependent kinase inhibitor 1A)
- ACAA1 (acetyl-CoA acyltransferase 1)
- NPC1 (NPC intracellular cholesterol transporter 1)
- H2BC5 (H2B clustered histone 5)

Down-regulated or lower (86):
- ACSL5 (acyl-CoA synthetase long chain family member 5)
- ALCAM (activated leukocyte cell adhesion molecule)
- AMIGO2 (adhesion molecule with Ig like domain 2)
- APOD (apolipoprotein D)
- AREG (amphiregulin)
- CCL2 (C-C motif chemokine ligand 2)
- CCN1 (cellular communication network factor 1)
- CDC25A (cell division cycle 25A)
- CDC45 (cell division cycle 45)
- CDC6 (cell division cycle 6)
- CDH2 (cadherin 2)
- CEACAM6 (CEA cell adhesion molecule 6)
- CNN3 (calponin 3)
- COMT (catechol-O-methyltransferase)
- CSTA (cystatin A)
- CTPS1 (CTP synthase 1)
- CXCL9 (C-X-C motif chemokine ligand 9)
- CYP4B1 (cytochrome P450 family 4 subfamily B member 1)
- DEPP1 (DEPP autophagy regulator 1)
- DHFR (dihydrofolate reductase)
- DKK1 (dickkopf Wnt signaling pathway inhibitor 1)
- DNAJA3 (DnaJ heat shock protein family (Hsp40) member A3)
- DPYSL3 (dihydropyrimidinase like 3)
- ECM1 (extracellular matrix protein 1)
- EDN1 (endothelin 1)
- EIF5A (eukaryotic translation initiation factor 5A)
- EMG1 (EMG1 N1-specific pseudouridine methyltransferase)
- F3 (coagulation factor III, tissue factor)
- FGFR2 (fibroblast growth factor receptor 2)
- GADD45B (growth arrest and DNA damage inducible beta)
- GBP1 (guanylate binding protein 1)
- GINS1 (GINS complex subunit 1)
- GINS2 (GINS complex subunit 2)
- IGFBP3 (insulin like growth factor binding protein 3)
- IGFBP7 (insulin like growth factor binding protein 7)
- INHBA (inhibin subunit beta A)
- IRS2 (insulin receptor substrate 2)
- KRT5 (keratin 5)
- KRT7 (keratin 7)
- KRT8 (keratin 8)
- LMCD1 (LIM and cysteine rich domains 1)
- MCM2 (minichromosome maintenance complex component 2)
- MCM3 (minichromosome maintenance complex component 3)
- MCM4 (minichromosome maintenance complex component 4)
- MCM5 (minichromosome maintenance complex component 5)
- MCM6 (minichromosome maintenance complex component 6)
- MLLT11 (MLLT11 transcription factor 7 cofactor)
- MLPH (melanophilin)
- MMP7 (matrix metallopeptidase 7)
- MRPL15 (mitochondrial ribosomal protein L15)
- MTHFD1 (methylenetetrahydrofolate dehydrogenase, cyclohydrolase and formyltetrahydrofolate synthetase 1)
- MUC1 (mucin 1, cell surface associated)
- NEDD9 (neural precursor cell expressed, developmentally down-regulated 9)
- NEFL (neurofilament light chain)
- NME4 (NME/NM23 nucleoside diphosphate kinase 4)
- NNMT (nicotinamide N-methyltransferase)
- NNT (nicotinamide nucleotide transhydrogenase)
- OLFML3 (olfactomedin like 3)
- PEA15 (proliferation and apoptosis adaptor protein 15)
- PNMA2 (PNMA family member 2)
- POLE2 (DNA polymerase epsilon 2, accessory subunit)
- PRSS23 (serine protease 23)
- PYCR1 (pyrroline-5-carboxylate reductase 1)
- RFTN1 (raftlin, lipid raft linker 1)
- RGS1 (regulator of G protein signaling 1)
- RNASE1 (ribonuclease A family member 1, pancreatic)
- RNF167 (ring finger protein 167)
- RRS1 (regulator of ribosome synthesis 1)
- S100A2 (S100 calcium binding protein A2)
- SAMD4A (sterile alpha motif domain containing 4A)
- SERPINE1 (serpin family E member 1)
- SFN (stratifin)
- SLC5A6 (solute carrier family 5 member 6)
- SMAD1 (SMAD family member 1)
- SNRPE (small nuclear ribonucleoprotein polypeptide E)
- SORBS3 (sorbin and SH3 domain containing 3)
- SYNCRIP (synaptotagmin binding cytoplasmic RNA interacting protein)
- TACSTD2 (tumor associated calcium signal transducer 2)
- THBS1 (thrombospondin 1)
- TNS3 (tensin 3)
- TPM1 (tropomyosin 1)
- TRIM22 (tripartite motif containing 22)
- UMPS (uridine monophosphate synthetase)
- WNT5A (Wnt family member 5A)
- XBP1 (X-box binding protein 1)
- ZWINT (ZW10 interacting kinetochore protein)
